# LJP007 A375 24H-vandetanib-3.33

Organism: Homo sapiens
Source: Enrichr library LINCS L1000 Chem Pert
Set type: genes differentially expressed after treatment with a drug or compound
Resource: https://clue.io/

Up-regulated or higher (48):
AKR1B10, AKR1C1, AKR1C2, AKR1C3, ASS1, BHLHE41, CA12, CD24, CRABP2, CSRP1, CSTA, CTSH, DES, EFS, GPX2, HOPX, HSPB8, IFT57, IGFBP6, IL1RN, ITGB2, ITGBL1, LMO3, ME1, ME2,
MEF2C, NEB, NPTX2, NQO1, PLA2G2A, PPL, PTGES, RETREG1, RHOV, RPS4Y1, S100A8, SCGB1A1, SERPINF1, SHB, SLPI, SQSTM1, SULT1A1, SVIL, TACSTD2, TMEM45A, TRIM16, TRIP6, WNT5A

Down-regulated or lower (39):
- ACD (ACD shelterin complex subunit and telomerase recruitment factor)
- ADD3 (adducin 3)
- AHSP (alpha hemoglobin stabilizing protein)
- ALAS2 (5'-aminolevulinate synthase 2)
- ALDOB (aldolase, fructose-bisphosphate B)
- ARL4A (ARF like GTPase 4A)
- CCNB1 (cyclin B1)
- CDC20 (cell division cycle 20)
- CXCL5 (C-X-C motif chemokine ligand 5)
- DSG2 (desmoglein 2)
- EPHA3 (EPH receptor A3)
- EREG (epiregulin)
- FABP1 (fatty acid binding protein 1)
- G3BP1 (G3BP stress granule assembly factor 1)
- GCH1 (GTP cyclohydrolase 1)
- GLS (glutaminase)
- GREM1 (gremlin 1, DAN family BMP antagonist)
- GZMB (granzyme B)
- HBD (hemoglobin subunit delta)
- HYOU1 (hypoxia up-regulated 1)
- ID3 (inhibitor of DNA binding 3)
- IGL (immunoglobulin lambda locus)
- MARCKS (myristoylated alanine rich protein kinase C substrate)
- MMP12 (matrix metallopeptidase 12)
- MT1F (metallothionein 1F)
- MT1G (metallothionein 1G)
- MT1X (metallothionein 1X)
- PCDH9 (protocadherin 9)
- PCP4 (Purkinje cell protein 4)
- PEG10 (paternally expressed 10)
- PON3 (paraoxonase 3)
- SELENOP (selenoprotein P)
- SGCE (sarcoglycan epsilon)
- TCL1A (TCL1 family AKT coactivator A)
- TFPI2 (tissue factor pathway inhibitor 2)
- TGFBR2 (transforming growth factor beta receptor 2)
- TUBB2A (tubulin beta 2A class IIa)
- XIST (X inactive specific transcript)
- ZBTB18 (zinc finger and BTB domain containing 18)
